Predicts Meningioma Recurrence Dream GSE136661 1
Homo sapiens, Enrichr library RNAseq Automatic GEO Signatures Human

Study: GSE136661
Set type: genes differentially expressed between conditions of a GEO RNA-seq study

Up-regulated or higher (250):
CENATAC EEF1A1P11 NFE2L3P1 RP11-709A23.2 RP11-168A11.4 CCDC59 ARGLU1 FAM156B COPS5 FABP7P1 MTCYBP18 RP11-793H13.10 AC009120.3 CSPP1 GSDMB EXOSC9 MTRNR2L7 CCT6A3P RSBN1L RP11-159D12.5 MTRNR2L4 GNG10 RP4-635E18.9 LOC102724594 NSRP1P1
C10orf67 ZACN SLC25A14 RP11-536C10.3 RBM25 RPS28P7 CSAD OR7E126P AC017081.1 SAG EFCAB10 MAB21L3 CTC-479C5.12 RPL7L1P1 RP5-1056L3.3 RP11-483G21.3 CDK3 AC110615.1 RPL5P4 DPPA4 RP11-1084A12.1 ZNF90P1 RPS7P1 LUC7L3 MORF4L1P1
FBXO22 CTC-543D15.1 DNAAF1 AKR1B10P2 RP11-326A19.5 TRAPPC2 USP32P2 ESF1 ATG12 TAF1D LLPH ORMDL1 OR7A17 RP11-382D8.5 RP11-574K11.31 ZNF302 OVOS2P AC005776.1 COX6C IMMP1L HSP90AB4P CTD-2062F14.2 IFT20 RP3-499B10.3 RP1-228P16.1
TM4SF20 RPAIN TMSB4XP4 RP11-24B13.2 CNTD1 SCGB3A2 LIPT1 SNRPF NDUFAF1 CATSPER2 NPIPP1 NPM1P40 RP11-419C5.2 DDX55 SULT1A3 AC005517.3 AGAP10P RPS26P11 MIX23 RPSAP48 ELOC KGD4 AC159540.14 FAM133CP SINHCAFP3
ZC3H8 FGF5 MTCP1 CCN6 RP11-217O12.1 TRIM72 FANCL SETD6 NDUFAF6 MCTS1 LSM5 MITD1 RP11-346I3.2 AC004813.1 AF111168.1 LSM8 ZNF121 EEF1B2P3 RP11-178C3.6 LRRC69 UQCRB CRYGS RP11-631M6.2 SHOX CDKL3
ZNF547 MRPS33 DNAJC2 RP11-113I24.1 NDUFB1 MPHOSPH6 FRG1 FAM133B MRPS18C RCN1P2 NDUFB1P2 CA6 YY2 CTC-359D24.3 YIPF4 SEM1 AL136097.1 RP11-572P18.1 RP11-603J24.9 PSMA3 PDCL3P4 DARS1 RP5-1049N15.2 ATP5MK BBIP1
CIBAR1 CTD-2369P2.10 RP11-38O23.4 ST20 HSPE1 MCMDC2 HHLA2 CATSPERH AC009060.1 EPHA1 DYNLT2 AGER B3GALNT1P1 AC004076.7 AL049794.1 GATAD1 RP11-169L17.3 TTC14 MTND6P4 PET100 SKIC8 SLC26A10P ANKRD19P PTS RP11-2H8.4
AC017081.3 CTD-2369P2.12 NECTIN4-AS1 NOX1 AC006509.7 CTD-2510F5.6 RP11-3K24.1 RPL22L1 GOLGA6L4 RP11-91P24.1 METTL5 CTD-2583A14.11 ANKRD26 RPL17P50 CETN3 FSD2 SREK1 ATP5PD HHLA1 MTRES1 CH507-9B2.9 DNAJC25 CEBPZOS LARP7 ZCCHC9
CTD-2124B8.2 DNAJC25-GNG10 RP11-756A22.7 KIN PSMA4 AL135745.1 ZC3H15 AC073333.1 MUC6 SACK1A RBIS AC008810.1 RP13-104F24.1 VPS29 GOLGA8J AGAP12P YJEFN3 RP11-154D6.2 AP003068.18 SPINK9 TRA2A PDCD5 UPF3B HIKESHI SFTPB
UBE2Q2P1 ARMCX7P RPL9P7 PYURF NPM1P27 AC109486.1 DECR1 AC074141.3 THOC2 SSBP1 NBPF25P PSG2 RPS27L AC129778.2 KCNJ14 CCAR1 SLTM AIMP1 FCF1P7 RPL3P4 MTND5P11 RP11-134F2.8 GGNBP2 NSUN5P2 RPL7P9

Down-regulated or lower (250):
ABL1, AC006116.27, AC010970.2, AC013264.1, AC018755.18, AC090094.1, AC092835.2, ADAM17, ADAR, ADD1, AFAP1, AGO1, AL022067.1, AL034550.1, AL109923.1, ALG10, ALMS1, AMOTL1, ANKRD18EP, ARHGAP35, ARHGEF11, ARPIN-AP3S2, ATP8B2, ATXN1L, BEND3P3,
BIVM-ERCC5, BLTP2, BLTP3B, BORCS5, C2CD4D, CABIN1, CALM3, CASTOR2, CCDC134, CCDC149, CDC42BPB, CDS2, CHD8, CHTF8, CKAP5, CLASP1, CLPB, CLSTN1, CMTM1, CNOT1, COPA, CPLANE2, CREBBP, CRKL, CSTF2,
CTD-2583A14.10, CTDSP2, CTNNA1, DCAF11, DCTN1, DDOST, DDX23, DGCR2, DHX30, DHX9, DIDO1, DNAJC11, DNAJC5, DPY19L2P5, DYNC1H1, EHMT1, EIF4G1, EIF4H, ERBB2, EVC, EXOC6B, EXOC7, FAM168A, FAM168B, FAM193A,
FAM194C, FAM3C2P, FBXL14, FGFR1, FGFRL1, FLNA, FMC1-LUC7L2, FOXO3B, GNA12, GNB1, GNL3L, GNS, GPR107, GRK2, GSK3B, GTF2I, H6PD, HCFC1, HEATR6, HECTD1, HERC3, HIPK1, HNRNPUL1, HNRNPUL2-BSCL2, HUWE1,
ICE1, ILRUN, INCENP, INO80, INVS, IQGAP1, KAT6A, KCNA3, KDM5C, KIDINS220, KLC1, KLHL11, LARP4B, LLGL1, LRBA, LRP10, LRRC41, LSM12P1, LZIC, MACF1, MAPK1, MBTPS1, MECP2, MED12, MEIS3P1,
MFAP3, MFN2, MGAT5, MID2, MINDY1, MPRIP, MRPS31P4, MSN, MTMR12, MTOR, MUL1, MYH9, NBAS, NDST1, NEK6, NSD1, NSFP1, NTN3, NUDT4B, NUDT4P2, NUMA1, NUP153, OR2C3, PACS2, PCIF1,
PEX19, PI4KA, PI4KB, PIGCP1, PIP4K2B, PLEKHM2, POLR2A, POMK, POR, PPP2R5D, PRPF8, PRRC2A, PRRC2B, PSMD2, RAB5C, RBFOX2, RBM15, RGPD8, RNF31, RP11-12J10.3, RP11-1415C14.3, RP11-244H3.4, RP11-438J1.1, RP11-449H3.3, RP11-45M22.4,
RP11-540D14.8, RP11-544M22.13, RP11-598P20.3, RP11-603B24.2, RP11-717K11.2, RP11-729L2.2, RP11-80H18.3, RPL18AP7, SELENON, SERINC4, SLC25A15, SMARCC2, SMCR8, SMG1P5, SMG8, SMURF2P1, SNAP29, SNRNP200, SPECC1L, SPEN, SPTAN1, SPTLC1, SRCAP, SRGAP2D, SSH1,
STK40, SUPT16H, SUSD6, SYNC, TADA2B, TBC1D14, TBC1D9B, TCAF1P1, TECPR2, TEX261, TGFBRAP1, TGOLN2, TLN1, TMEM140, TMPPE, TMX2-CTNND1, TRAF3, TRAPPC10, TRIP12, TRRAP, TTLL11, TTLL5, TVP23C-CDRT4, UBAP2L, ULBP3,
UPF1, USP22, USP32, USP34, VPS35L, WNK1, ZBED4, ZBED6, ZFAT, ZNF221, ZNF407, ZNF460, ZNF484, ZNF490, ZNF543, ZNF592, ZNF609, ZNF699, ZNF71, ZNF805, ZNF81, ZNRF2P2, ZRANB1, ZSCAN20, ZXDA
